Gene list: CPC011 VCAP 24H-efavirenz-10.0
Species: Homo sapiens
Database: Enrichr library LINCS L1000 Chem Pert
Set type: genes differentially expressed after treatment with a drug or compound
Resource: https://clue.io/

Up-regulated or higher (23):
- ACTL7A (actin like 7A)
- ALDH9A1 (aldehyde dehydrogenase 9 family member A1)
- ALDOA (aldolase, fructose-bisphosphate A)
- ALG12 (ALG12 alpha-1,6-mannosyltransferase)
- ALOX5AP (arachidonate 5-lipoxygenase activating protein)
- CHN2 (chimerin 2)
- CLEC1B (C-type lectin domain family 1 member B)
- DCAF11 (DDB1 and CUL4 associated factor 11)
- DNAJC6 (DnaJ heat shock protein family (Hsp40) member C6)
- FFAR2 (free fatty acid receptor 2)
- GRM5 (glutamate metabotropic receptor 5)
- IDUA (alpha-L-iduronidase)
- IFNGR1 (interferon gamma receptor 1)
- NPAS1 (neuronal PAS domain protein 1)
- NRSN2 (neurensin 2)
- NRTN (neurturin)
- OR10J1 (olfactory receptor family 10 subfamily J member 1)
- PSORS1C2 (psoriasis susceptibility 1 candidate 2)
- PTGDR (prostaglandin D2 receptor)
- TNPO2 (transportin 2)
- ZNF821 (zinc finger protein 821)
- ZNF83 (zinc finger protein 83)
- ZNF862 (zinc finger protein 862)

Down-regulated or lower (10):
- LPGAT1 (lysophosphatidylglycerol acyltransferase 1)
- P4HA2 (prolyl 4-hydroxylase subunit alpha 2)
- ALOX12 (arachidonate 12-lipoxygenase, 12S type)
- BABAM2 (BRISC and BRCA1 A complex member 2)
- ZWINT (ZW10 interacting kinetochore protein)
- EED (embryonic ectoderm development)
- GDI2 (GDP dissociation inhibitor 2)
- EIF4EBP1 (eukaryotic translation initiation factor 4E binding protein 1)
- FOLH1 (folate hydrolase 1)
- PFKL (phosphofructokinase, liver type)
